# CIT

Organism: Homo sapiens
Source: Harmonizome dataset LINCS L1000 CMAP CRISPR Knockout Consensus Signatures
Set type: gene perturbation
Association: gene-gene associations by differential expression of gene A following perturbation of gene B
Measurement: gene expression by L1000 assay

citron rho-interacting serine/threonine kinase. This gene encodes a serine/threonine-protein kinase that functions in cell division. Together with the kinesin KIF14, this protein localizes to the central spindle and midbody, and functions to promote efficient cytokinesis. This protein is involved in central nervous system development. Polymorphisms in this gene are associated with bipolar disorder and risk for schizophrenia. Alternative splicing results in multiple transcript variants. [provided by RefSeq, Aug 2011] (NCBI Entrez Gene Database, 11113)

Increased expression (250):
RPS4Y1, STK10, KRT5, LAPTM4B, SCGB1A1, CXADR, COL4A6, OXA1L, RARRES1, AKR7A2, S100A7, LTA4H, SPARC, TYRP1, SLC25A6, NELL2, F2R, EIF1AY, COCH, IKBKE, BEX3, DIPK1A, ID1, NTS, PRPF4,
WFDC1, YTHDF1, PLXNC1, SLC47A1, BPHL, DMBT1, CCDC85B, SEPTIN9, GSDME, DEGS1, GSTP1, MEIS1, NVL, TOMM34, AKR7A3, ACTA2, LARS1, INAVA, PBX1, S100A2, SNRPB, TBX2, PDLIM1, SRPX, CLEC11A,
NBL1, SRC, KRT17, DDX3Y, MXRA7, KDM5D, SLC6A14, BCHE, CEP15, CYP4B1, GMDS, SFTPD, NAP1L1, NPR3, ADGRG2, TMEM204, SPRY4, TMC5, HSP90B2P, TUBA1A, MUC16, IFITM2, MACF1, KRT14, SLC44A4,
MYH11, NUP85, GALNT6, MID1, MOXD1, COG7, SLPI, KRT6A, PRSS21, SPOCK2, MEIS2, RUNX3, ATP8B1, LAMP5, FBLN5, SFTPC, ALCAM, AEBP1, SMYD3, PKIG, SERPINB6, ZW10, DKK1, SLC75A1, FERMT1,
NPIPB3, CEACAM5, CIRBP, SLIT1, MSLN, SFRP1, NSG1, RRBP1, KYNU, CLNS1A, PWP1, XPNPEP1, PODXL, MME, MED22, TKTL1, SSRP1, UCHL1, PRPF6, PRELP, LGALS1, SERPINB3, C7, USP11, SFTPA2,
ADD3, HAUS2, HSD17B12, ENO1, CA9, CNDP2, FKBP9, ARID4A, CES1, TSPAN4, ALDH3B1, ELF3, SNCA, MAGED1, AKR1B1, NETO2, LZTS3, GAS1, THBS2, RIPK4, CAPN3, SEL1L3, SORBS3, ZNF160, SRPRA,
BTG3, TNFRSF17, SLC34A2, COL10A1, GTPBP8, LGALS3BP, NXN, UBE2G2, MAST4, BPIFA1, RNF144A, NEDD9, MMP1, DACH1, DNPH1, ALDH9A1, ZGPAT, LAMB1, IMPDH2, RFX5, PI3, LIG1, CPNE1, GPR143, TP53I3,
PNMA8A, COL9A2, RFNG, AKT3, TMSB15A, RCAN1, ASB9, CASP10, SPRED2, CTDSPL, PDZK1IP1, ITPA, PLS3, KCNAB2, SMARCD2, CD48, MSMB, ENC1, FXYD5, GPX2, FUS, PRKCA, ADCY3, PIP5K1B, BRINP3,
ADGRG6, TRMT2B, MAGT1, INSM1, DAPK1, AGR2, COL4A5, THY1, OCA2, SEC14L1, PTDSS1, AP1S2, PLAT, MNAT1, ITM2A, CAST, CHST1, PTCH1, GGCT, PDGFRB, ACOX2, PTTG1, ACE2, RPN2, SNRPA,
ANXA6, SCGB2A1, KLK5, ASF1B, CCN2, NELFCD, VCL, NME4, PRKCQ, PMEL, ALDH3A1, USP9Y, NDNF, GTF2F1, DENND2B, QDPR, RHOC, ASCL1, SLC2A4RG, SHCBP1, MXRA5, FAM171A1, CCL5, ATP1A1, SLC39A4

Decreased expression (250):
CA2, F13A1, CLU, TPD52L1, FABP4, ACKR3, CRYAB, TBC1D9, RTN2, CHI3L1, TMEM176B, HSPB8, CD36, AZGP1, SLC38A1, ASNS, TXNDC9, ABHD3, H2AC6, CD9, EIF5A, ALOX5, IGFBP5, MYBPC1, LEPR,
PLOD2, SAMSN1, F3, G0S2, STK39, HHEX, CPE, FUCA1, CCNG2, ADIPOQ, LYZ, XIC, GRB14, PLBD1, WTAP, SELENOP, CITED2, GULP1, HAT1, MNDA, FADS3, CAPZA2, ATP6V1C1, PPP1R3C, SDC2,
TGIF1, IL6, FOXO1, S100P, PPARG, NEAT1, EVI2A, HNMT, DEFA4, SCRG1, PLA2G2A, CHST2, GLUL, ZBTB18, PTP4A1, SATB2, CTSZ, MT1M, DOCK9, SLC30A1, MAN2A1, MAFB, H1-0, FZD5, SERPINB8,
GPR37, MOB4, ZHX2, ZFPM2, MAPK6, PLIN1, CTNNAL1, TMEM70, TFPI, DNAJA3, CDO1, TRPS1, MRPL13, S100A12, NT5E, FGF13, TNNT1, PDCD10, TSPO, NMD3, IL6ST, TSC22D1, MIR22HG, DCPH1, GPX3,
STC2, FIS1, TRIB3, FZD6, UNC50, TPBG, EMP1, DUSP5, CAV2, CPD, SC5D, PLIN2, ANKRD10, COBLL1, SLN, CXCL13, DCK, TMEM126B, EGR3, TMEM176A, MAOA, GNG11, RAD23B, C1QA, NUP58,
WASHC4, SPARCL1, ACTC1, VAMP8, MEST, CD163, IRS2, SCARB2, DLD, WSB1, MRPS28, CLIC2, MICU2, GABRE, ATAD2, RNF6, ITIH5, ISG15, DSE, PSMD14, PRKAR2B, NDFIP1, HSPH1, ABAT, RIDA,
RND3, COX5B, ABCA8, ADRA2A, DEPTOR, HSPE1, LTF, CDA, ATF3, CFD, SRPK2, CCL4, TOR1A, IFI30, MARCHF7, LAMTOR3, ZNF423, LYST, VPS28, PLEKHF2, H1-2, ITGB3, TYROBP, DHDDS, MGLL,
RHOB, PLPP3, S100A4, LY96, SELENOT, CHI3L2, PHACTR2, MET, ATG5, ADGRL4, MEOX2, CLCA4, EEF1A2, ZNF281, PEG3, EIF5B, TPD52, CDKN1A, H2BC12, ZMYM2, RAB2A, HMGCS2, CGRRF1, SLC1A3, NIBAN1,
HBP1, CYBB, SCP2, CCN3, ORM1, COL14A1, MS4A3, IRS1, RNASE1, ELANE, HSPA1A, PPM1D, IFI6, ACSL1, PPP2CB, IFRD1, CD14, OSBPL11, WBP1L, MAIP1, MSH2, MRFAP1L1, CD55, NAV3, SLC31A2,
TMBIM1, BMP2, SUCLA2, GJA1, LMBRD1, NFE2L2, AMOTL2, RESF1, POP7, DYNC1I2, GTF3A, NRCAM, CCL8, CCNC, ARID5B, DMXL2, HMOX1, CD53, LEP, MDFIC, ZC3H15, TRAM1, CANX, YES1, FGFR2

Link: https://ncbi.nlm.nih.gov/gene/11113
